Gene list: AA-88-PJ86_1uM
Species: Homo sapiens
Database: Harmonizome dataset NIBR DRUG-seq U2OS MoA Box Gene Expression Profiles
Description: Dose=1uM, 3-chloro-5-(7-chloro-1-propyl-1H-benzo[d]imidazol-2-yl)-N-(6-methylpyridin-3-yl)pyridin-2-amine, mgluR5 Antagonists targeting GRM5 (Novartis, 51033723)
Link: https://pubchem.ncbi.nlm.nih.gov/compound/51033723
Set type: drug perturbation
Association: gene-drug perturbation associations by differential expression of gene following drug perturbation
Measurement: gene expression by RNA-seq

Increased expression (681):
TAGLN, KRT17, MT2A, ATP6V0B, SDC4, HRNR, CSRP1, UPP1, EIF6, CDC20, TIMP1, PDLIM4, TSPO, SMAGP, PLAUR, RANGAP1, LINC02762, CIB1, PFN1, PCSK7, KRT34, RHOC, PHLDA2, SNRPB, MRPS34,
CCL3, MT1E, MYL9, ADRM1, ARPC4-TTLL3, HMGA1, SLC52A2, YIF1A, CLIC1, PLEC, SSR3, MYDGF, C11orf24, PFDN2, TOMM40, SLC3A2, KRT18, NOP16, KIFC3, ARC, SPNS1, MAPKAPK3, MAPKAPK2, ARFGAP1, AUP1,
CLMB, TIMM13, IL11, CD63, INSL4, COTL1, GUK1, KRTAP2-3, PHC2, RPS19BP1, ZYX, KISS1, MAP2K3, YDJC, SPHK1, EXOSC4, LSM7, RUVBL2, BOP1, HMOX2, MTCH1, TGM2, FOXD1, WDR1, ZNF593,
EPHA2, SRMS, UBB, EIF5AL1, ITPA, MAP7D1, IL24, CCNI, SEMA7A, ZNHIT1, SYTL3, RHOG, EIF4EBP1, RPS15, ETV4, BCL2A1, CIAO2B, EFHD2, RHOF, TM4SF1, DVL1, OSBP2, CLTB, SELENOM, ATG101,
PRR9, TMEM147, MTLN, PSMD3, PES1, MRPL12, PIEZO1, PPIB, SEC61A1, VGF, MRPL4, WDR46, CSNK1E, RPS2, HGS, IFRD2, PSMD2, TOMM34, IMPDH1, TRPM2, GLRX, EMP3, PRELID1, GALE, EIF3C,
UBTD1, TNFRSF12A, NPDC1, CSNK2B, FOSL1, ERCC1, UBE2S, BCAP31, FARSA, PYCR1, AMPD2, CDC37, SYNGR2, SH3BGRL3, HSPA8, COMMD5, SMTN, EIF3G, RNF145, QSOX1, RBM42, PLPP2, B3GAT3, SLC39A13, PXDN,
NSUN5, PPIF, PLOD3, INTS11, HLA-E, PIM3, MVP, HSD17B10, ATAD3B, EMILIN2, IRAK1, YRDC, ACTG2, LRRC59, MRPS2, MT1H, EEF1AKMT4, TMEM109, FKBP2, EXTL3, MFSD2B, IMP4, HBEGF, ATOX1, ASL,
NCLN, DDX39A, CD81, TAGLN2, PLIN3, FXYD5, NELFB, TROAP, RELT, CSRNP1, SCYL1, PPY, RPL29, TRAF1, OCIAD2, CDC42EP1, TRAF4, SLC66A2, TSSC4, GADD45GIP1, ZNRD2, CTTN, VPS28, DLGAP4, NUDC,
UBALD2, ATG4B, SCAMP3, LY6E, SLC1A5, PPM1F, LMNA, NME1, DCTPP1, B4GALT2, NHP2, LSM10, AGPAT2, SYNJ2, RRP9, CAVIN1, ZNF598, IL18, RRP1B, KLF16, NOC4L, FASTKD4, CD151, FGF5, ITGA5,
RPL18A, TMBIM6, DUS1L, HSPBP1, MPG, SH3GL1, PQBP1, TRAP1, KCNH8, RRP7A, INF2, FAU, PI4KB, S100A6, MCRIP1, ILK, PUF60, RSL1D1, DCDC2C, PPP1R14B, TMED3, TPD52L2, GSTO1, TMBIM1, TRIB3,
PTPRF, SCG5, ITM2C, TTC9B, CORO7-PAM16, NAA10, FBXW5, NTMT1, TACC1, RALY, PPP1R18, NUBP2, ARPC1B, MT1X, ASB1, SCO2, MRPL41, NOP10, SSR4, TPM2, ITPRIP, JMJD6, ATP5F1D, NOC2L, GRWD1,
GAPDH, CENPT, POLR2F, DUSP12, SLC25A39, DPH2, PSMB3, ESM1, SURF4, RABAC1, LTBR, BUD23, CHPF, PHB2, PRMT1, TSPAN4, ALG3, CD59, CDC34, HPCAL1, CD320, TGFB1I1, WDR74, TANK, TADA3,
AP2S1, FSTL3, FN1, CLPP, GRAMD1B, BCL2L12, TXNL4A, KCNN4, SSNA1, ITGA3, CYB5R3, NFKB2, TBCB, IL1RAPL1, ARF1, MIIP, TMX2, SNU13, SERF2, COX8A, FGF1, MAF1, PLAU, YKT6, MRPS25,
AURKAIP1, TIMM17B, GIT1, LAMTOR1, ENTPD6, TMEM208, RPS9, IPO4, DNLZ, BCS1L, NOL6, PSMD8, SLC25A21, HYAL2, DEF8, FLNC, IMPDH2, MEAK7, EVA1A, METTL26, NR4A3, POP7, EDF1, UCK2, GLIPR1,
CORO2B, ARMC6, NLRP3, ARFRP1, AHSA1, LZTR1, TUFM, LY6K, CCDC86, POLR3H, RPUSD1, TMEM205, TIMM50, MOGS, AVPI1, MZT2A, IDH3G, FRMD6, ALPL, PSMB6, PELP1, RPL37A, TOX4, NLE1, PGP,
GRINA, MRTO4, CYSTM1, RACK1, DUSP3, MAGI1, RELB, ARHGAP22, C11orf86, LAMB3, MAFF, MFGE8, TRABD, SLC25A19, GSK3A, EIF3B, CCNB1, ITGB5, MUL1, SLC27A4, SSR2, HMG20B, MMP3, CORO1B, AGO2,
OGFR, DDX49, SLCO4A1, PPP1R15A, PRPF31, EGFL7, EHBP1L1, BIRC5, FAAP20, GPATCH4, CD44, SLC75A1, TBL3, COPE, CSNK1D, RAC2, POMGNT1, URM1, IFITM3, MED15, DHX37, CD82, MTMR14, RNF181, RPLP1,
STARD3, CCL3L1, SLC25A37, SYP, OAZ1, PRDX5, CSK, LIMK2, ITGAX, GPSM1, IER3, DHX30, ECSIT, KCNMA1, MRPS26, CCT3, PTDSS1, DGKD, CAPZB, G0S2, COPRS, ARHGDIA, TMEM160, AP5Z1, GPR3,
COMT, NFKBIB, NIBAN2, TIMM44, NDUFA13, TMEM158, LSR, NANS, LRP10, SLC6A8, NDUFV1, SFT2D1, SLC35F6, RAPGEF1, MDH2, DNMBP, POLR1E, MRPL52, DDX56, WWC1, RNF126, COX6A1, RUNX1, NOSIP, ELOVL1,
PPP6R1, SNRPB2, TRMU, UQCRC1, SERTAD1, TAC4, BCAT2, CALB2, KLHL21, POLRMT, DUSP2, BOLA2B, RNASE1, HMCES, TEX264, COL13A1, SPOCD1, S100A9, HM13, MGLL, ESRRA, RER1, GDI1, RRP12, SNRPD2,
CCDC124, UBE2M, CLUH, DPM2, DNTTIP1, SAA2, CDC42EP2, TSPAN14, BYSL, SHMT2, KCNG1, CANT1, NRBP1, TSPAN17, FAM174C, TXNL4B, SCARB1, TMEM115, CTU2, CHMP1A, DDX39B, AKT1, MLF2, PINX1, HSPG2,
PEA15, RNASEK, RPL37, ELOB, TMED9, KATNB1, NEDD4L, SNAPC2, MFSD12, DUS3L, PLEKHJ1, RAB1B, BSG, RANBP1, TLE5, CSF2, C1orf122, FKBP4, SLC25A22, POTEF, AREG, C19orf53, PTGES3L-AARSD1, AXL, GATAD2A,
CHMP6, C8orf82, PTTG1, POLR2C, C12orf42, PLK1, PSMG3, MBOAT7, TAF10, UBXN1, MOB2, TPRA1, SLC39A3, ZNF787, DNAJC11, CLSTN1, KRT15, RIPOR1, ACTN4, PRPF19, CLPTM1, PEX14, BAIAP2, TRIM11, PLOD1,
RABGGTA, LAS1L, SMURF1, EIF2B5, ST3GAL4, MZT2B, RND3, GIPC1, ERVK3-1, GNB2, BIN3, CPSF1, GSTP1, TMEM101, ARL2, IL6R, ADAMTS17, TPM4, EIF2B4, STOML2, AAR2, SLAMF9, TNIP1, TRAPPC3, TSPAN5,
UBE2L3, HSP90AB1, LRRC8A, UBA52, CST3, MRPL54, MCAT, DAPK3, LMF2, EGR4, ISG20, ABL2, FXR2, ACTG1, TRMT61A, TPST1, BRMS1L, SLC35C1, ANOS1, NDUFB9, BLOC1S1, APH1A, SLC9A1, NF2, SLC43A3,
P4HB, CD276, PSMB2, PSMC3, NDUFA3, NR2C2AP, NOB1, TM4SF19, USB1, MAOA, CARD19, FSD1, RPS5, FEM1C, BAK1, SQSTM1, E2F4, FASN, SLC7A5, SRF, PRR11, TNFAIP1, SLC19A1, CCL4L2, C19orf33,
COX5B, USP36, CMTM3, A2M, VEGFC, E4F1, LRWD1, CCL20, OTUB1, ADGRB1, MRPL30, CUEDC1, RFNG, DUSP5, ZC3H3, RPS27, CUTA, ANKS3, SIRT7, DESI2, NDUFA11, SYDE1, RFTN1, IFITM2, SLC45A3,
AAMP, IDH3B, TLNRD1, NAT9, REXO2, ATP5ME

Decreased expression (702):
TUBB, DHRS2, CLPTM1L, PCLAF, TPM1, TUBB2B, MAGED1, TUBB4B, ID1, TYMS, EDN2, RRM2, CPA4, GINS2, TPT1, TMSB4X, MCM6, STMN1, HSPA1A, TUBA3C, TUBA1B, TOP2A, BMP4, PLCXD1, PCLO,
DUT, TCEAL2, LOXL4, GADD45B, EEF1A1, TRIM16, HAPLN1, TUBA1A, NDN, CXCL14, GSTM4, SOX4, RMI2, MCM3, NAP1L1, GNAS, LMCD1, CCDC34, PLK2, ZKSCAN2, RPL5, IMPA2, TMSB15B, MAB21L4, CAV1,
FOXS1, DDIT4, RHOBTB3, TCP11L1, SLC38A2, AKIP1, CALM2, ACKR3, PDLIM1, PRAME, NREP, TMEM37, LRRC37B, WDR76, RNF187, JUND, AMIGO2, HSD17B4, MAGEF1, KTN1, LRIG1, BEST1, MCM7, NFKBIA, COL1A1,
MDK, CXXC5, FBXO5, UNG, HMGN3, TMEM106C, RPS4X, CDKN2C, DDB2, TPGS2, ALOX5, S100A10, TMEM45A, UCP2, ADGRG1, ARHGEF40, MCM5, TRIR, APOBEC3B, TUBA1C, KIF20B, RPS27L, SLBP, SKA2, RBM3,
ARL3, MTHFD2, IRF2BP2, KRT80, HNRNPD, RPS12, SMAD6, MELK, HNRNPDL, EID1, YWHAH, FDXR, MUSK, GTPBP3, PGM1, CENPM, GSN, GABARAP, PTMA, DSN1, BEX3, RPL34, TUBB6, PXMP2, CDC42EP3,
SERPINE1, SPARC, RPS20, CYB5A, KREMEN2, CD46, RAB11FIP4, AHNAK2, ST13, C1orf198, DAAM2, SPACA6, RPL23A, ANXA5, NXN, ZXDB, SUMO2, HYLS1, UBE2E3, PPP1CC, DDX17, PCNA, FTH1, BNIP3L, ELAVL1,
FSTL1, SGCB, PRDX3, SCX, CIRBP, AJUBA, LRRN1, MTHFD2L, CAND1, TUFT1, HMGB2, CCNG1, TMEM107, VEZF1, CDK4, ERG28, SERPINH1, PMEPA1, KRT10, RBBP6, ZNF83, POLA2, SEPTIN3, AKR7A2, E2F1,
HBP1, SMAD7, COMMD3-BMI1, TMEM200C, EIF4G2, ADGRD1, FHL2, SDC2, CNPY4, KPNA2, CTSL, TMPO, VPS72, TOP2B, CCDC80, RBFOX2, ADNP, FANCG, CLIC3, MED29, RPS6, NACA, ARL6IP1, SVIP, XPO1,
HMGN2, HRCT1, WNT11, GPX8, MAGED4B, DNMT1, TNS3, PFN2, SERTAD4, SRSF2, NFIB, VAMP1, RPS3A, CEP250, TENM3, SLC12A7, FEN1, OSBPL10, PSAT1, CDC45, PRKDC, SIN3A, RPL12, DZIP1, ARL4C,
BLOC1S6, PGRMC1, HDDC2, FXYD6-FXYD2, CDKN2D, CARHSP1, ZCRB1, ANXA8L1, CDK2AP1, DERA, CFH, CBX4, ENAH, XPC, CREB1, SSC4D, BMPR2, OXCT1, CUL4B, APPBP2, CD70, RNF103-CHMP3, ANP32B, TNNT2, MED20,
MTHFD1, ALDH3B1, NIPA1, RPL3, RPL11, HNRNPC, BBX, PLAC8, IDH2, SRP14, RRM2B, RUSC1, SCD, NIPSNAP1, HNRNPA2B1, RPL27A, CAPRIN1, SIVA1, ATXN10, EID2B, NDUFS2, TRO, STAC, IRS1, RPS8,
YWHAQ, PLCD1, VMP1, MLLT11, GLS2, MIMS2, CDK1, FKBP9, EFNA1, SALL2, RRM1, TPD52, PIGX, P4HA2, PDIA6, PALLD, TRIM5, TSPAN31, FOLR2, LOC102724023, RPS15A, ANXA10, RAB9A, PRAG1, HAUS4,
SHOC1, MORF4L1, PPA1, SERINC1, YPEL1, PITPNB, RAP2B, PARD6G, NMT2, EPHX1, AXIN2, N4BP1, AARD, PAPSS1, CROT, RPS23, MYH10, LSM14B, TUBA4A, EZH2, SAC3D1, LDLRAD4, TMEM123, CENPW, TAF9,
TMED10, CCNG2, PINK1, SLC25A15, MAGEC1, NUCKS1, PIANP, PTGES3, TNNI3, TAF7, MN1, BRK1, ZNF467, MXD3, MPC2, DONSON, PHGDH, IGF1R, RAB7B, TGFB2, GINS1, MAP3K20, HACD3, ABI2, GGCT,
CDC6, IPO9, NBEAL1, QSER1, CMAS, KHDRBS1, ZFP62, ARLN, CSDC2, YPEL3, SPG21, TSPAN6, GLO1, SSBP3, EDIL3, LACTB, TMPRSS4, TARDBP, EIF2AK2, SMIM29, PKP2, CSTF1, RAB27A, MATR3, KANK2,
PGRMC2, SEPTIN11, COL16A1, HMX2, DIS3L, KRT8, ACAA2, GTF2IRD2B, USP42, HNRNPR, CMPK1, ROGDI, TRIM22, JADE1, SLC35A1, NEURL1B, ERBIN, GNPAT, DHX9, TCF7L2, CHMP1B, NPC2, F2R, NCOR1, RNF20,
TCF19, COA5, CKS1B, RPL7, GLIPR2, RASA4B, CENPF, FN3KRP, RAD21, BCL2L11, EIF4A2, MTOR, EAPP, PAQR4, SRSF1, ISCU, DNAJC1, WDR82, TRIM37, CDKN3, ZCCHC24, KBTBD4, ITGAE, SDHAF3, AK5,
TRAPPC2, TSC22D1, ZCCHC3, ORC6, ASS1, MAPK1IP1L, MRFAP1, KMT2E, DNAJC15, KIAA1143, LAMA5, DEPP1, GLYAT, TMEM255A, CDC50A, SRSF3, SEMA3B, PNMA1, SNAP29, MTURN, ANP32E, ESCO2, CACFD1, IDH1, ALDH9A1,
ING3, ATMIN, CTSC, REXO5, CDCA3, TWF1, MAP1B, SDC1, TP53INP1, RPS27A, RAB11FIP1, CRABP2, COX20, TUBD1, EPB41L3, PLCE1, HINT1, LDHB, ZWINT, PHLDB2, SNRPG, ACTR2, PARP2, WNT6, GPRASP2,
HSD17B8, ACYP1, DTL, USP21, TUT4, UQCRQ, MAGEA1, C4orf46, SYTL1, GOLPH3L, STARD4, TP73, AMZ2, SH3BP4, WBP1, FBXL20, HIF1A, RAD23B, SRSF9, ALPP, PRR36, CENPI, HADH, NEFL, CENPH,
PDXK, RAD17, UBE2I, GAMT, DAND5, SMCO4, LCTL, MAGEA11, CTR9, COX5A, RAB22A, HNRNPA3, SEC11A, LRRN2, TTC5, ENY2, SPTB, GXYLT1, B2M, ECI2, FAM111A, ASH2L, KLK6, YY1, BAG2,
SNRPN, RPS13, TRMT5, MTPN, SF3B1, PPIC, FTO, HSDL2, MSH6, ABCB9, HNRNPA0, CDC7, GNAZ, ZNF404, KCNMB4, SH3BGRL, RPL22, ZNF766, LARP6, TAF11, CPNE3, HNRNPA1, S100A4, CBR4, OAT,
RAB26, FAM120B, IER5, SRSF10, SREBF1, PDHB, CFDP1, LAPTM4B, KLHL23, FZD2, SNX18, RBP1, NACA2, TUBB2A, KIF15, RFC4, RTN3, AGPAT5, POLR1A, SF3B6, CDKN1C, IFT57, BCLAF1, LNP1, SHMT1,
RPL23, CASP6, CA12, MFAP1, C1QTNF2, SMCHD1, ZNF529, C1QTNF12, RNF144A, ERH, ACO1, DEK, TEAD2, MOV10, DHX40, METTL9, RHOA, FST, APLP1, NOTCH3, TIAM2, STON2, DNAJB1, WAPL, SGCE,
TK1, RNF213, NSD3, RPL6, USP1, PRKCQ, SACK1D, RBBP4, RAD50, C5orf22, DEPDC1B, GPT2, RAP1GDS1, NTAN1, NHSL2, NANOS1, STIL, TUBG1, AP1M2, CSDE1, SEPTIN2, COX7C, TMSB15C, ZC3H15, SEPHS1,
TFG, TRRAP, SESN3, DCP1B, PSMA1, RFC5, SNX6, SOX18, NCOA2, CNOT1, OSBPL9, ZFP1, CREB3L4, FANCC, DOCK2, CDCA7, C2orf68, PIK3IP1, MMP2, FZD4, ARMCX2, IRX3, RCCD1, ADA, MTUS1,
LSM5, UXT, SMYD2, ACTA2, AKR1B1, NIPSNAP3A, LPCAT3, SH3BP5, FKBP3, COMMD6, ATP5PF, SECISBP2, BBS2, NDUFB2, MMD, ALAD, APEX2, RIN2, ST3GAL5, ZC3H11A, QPRT, KLHL9, ZNF608, TRIM6-TRIM34, MPC1,
FBN2, GNAI1, THAP8, NR1D2, FUNDC2, FAM171A2, CMBL, USP9X, PPM1D, TGIF1, GGPS1, RAD54L, CRIP2, TMEM237, RPS24, ZNF367, MARCKSL1, PKIB, ZNF830, KATNAL1, SIAH1, FGF11, CDKN1B, EFHC1, CPA5,
LMO4, RTL8B
